Organism: Rattus norvegicus
Source: Enrichr library TG GATES 2020
Set type: genes differentially expressed in rat or human cells and tissues after a compound
Resource: https://toxico.nibiohn.go.jp/english/

Genes (1990):
Myrf, Csk, Cct8, Mrc1, Ndst1, Ugt2b7, Rpl12, Igfals, Mmp2, Stat3, Pcgf6, Whr1, Stard5, Nherf1, Racgap1, Mims2, Rassf6, Gstm7, Tor1b, Smc2, St8sia1, Wee1, Akr1c1, Igsf10, L3mbtl2,
Slc22a7, Copg2, Pld1, Pdap1, Dcxr, Dtwd1, Tm7sf2, Hdhd2, Mmp15, Nasp, Lpcat3, Aaas, Slc23a2, Cdca3, Slain2, Clcc1, Gulo, Dpy19l3, Erp44, Dbp, Ier3, Cyp51, Hirip3, Cherp, Odc1,
Mtif2, Rnf25, Txn1, Ywhab, Por, Amy1, Itpa, LOC102552343, Upf3b, Phyhd1, Bcap29, Cdo1, Nucleolin, Kmt5a, Vrk1, Riok1, Antxr2, Bend3, Rbm34, Rnf144a, Siral2, Lto1, Pomp, Aldh6a1, Pxdc1,
GM4961, Cirbp, Sltm, Nip7, Lrp1, Ppp1r3b, Tomm70, Timeless, Ccnb2, Epas1, Znhit3, Coa7, Kti12, Snrpa, Spryd7, Ccnf, Rangap1, Adprs, Ugdh, Hgs, Fpgs, Pgs1, Abcd1, Bhmt2, St8sia3,
Ppm1k, Pklr, Tomm5, Gch1, Bfar, Ackr4, Srxn1, Slc25a13, Orc4, Fibp, Pgam5, Cinp, Ankrd24, Ywhaz, Acot1, Med7, Ipo11, TMEM167, Eif4a3, Eif4e2, Hscb, Klhl21, Bmp5, Wdr89, Timcc,
Bmf, Twnk, Ech1, Trib3, Mccc2, Umps, Sema4g, Cetn2, Emcn, Rad1, Snx10, Ddx18, Dennd1b, Malsu1, Sun2, Rnf4, Thop1, Atp8b1, Sbno2, Slc66a3, Gjb2, Ano9, Tnfaip8l3, Nme3, Cdk2,
Ptpn23, Plekha3, Klc1, Pawr, Tusc3, Cox19, Hmgcs2, Tent2, Abhd14b, Shq1, G3bp2, Slc4a4, Gmps, Get4, Rdh11, Sgms1, LOC100912602, Otud5, C5h1orf210, Ywhag, Asf1a, Tcp1, Mybl1, Tfe3, Glcci1,
Tmem147, Cndp1, Pip4p2, Ccnyl1, Rabggtb, Hsdl2, Rps24, Pold1, Suox, Wdr75, Fah, Emc8, Ctsc, LOC102556325, Pxdn, Kalrn, Pla2g2d, Hsp90ab1, Itfg1, Slc9a9, Tars3, Ak2, Hnf4a, Dnajc21, Pi4ka,
Nudt14, Cdc40, Chpf2, Traf3, Rfc2, Ano7, Elovl5, Akr1e2, Nup93, Fahd2a, Pabpc1l2a, Psmb2, Olr59, Exosc5, Tsc22d1, Ppp2cb, Uba2, Nr2c2ap, Kxd1, Tars2, Acot13, Xrn2, Mindy3, Tmed1, Rrs1,
Nectin2, Krr1, Dcaf13, Slc22a17, Lias, Josd2, Cmya5, Chka, Yars1, Afp, Ywhaq-ps1, Dkc1, Usp3, Gpx1, Pigp, Smg5, Stt3a, Aida, Klhdc2, Dpp8, Eef1d, Dhx58, Smim11, Eif2s3, Lbp,
Eif2b2, Tk1, Ccdc92, Id1, Pgpep1, Ncbp1, Prdx6-ps2, GM7935, Tbc1d8, Gstp1, Txlna, Otud4, Gtf2h1, Masp2, Kctd5, Nxt1, Psmd13, Dio1, Sbds, Cdc42ep3, Stab2, Mcm5, Rxylt1, Eif3m, Utp14a,
Sult1e1, Uck1, Snrpe, Sack1d, Stip1, Rtcb, Tkfc, Rad18, Ccl9, Tbcel, Abcc4, Smtnl2, Mcrip2, Flot2, Trim59, Eaf1, Gar1, Psmb5, Ahsa1, Pkdcc, Nop9, Orc3, Trappc13, Snrnp48, Tnfrsf1a,
Atf4, Itgb1bp1, Ireb2, Dyrk2, Rrp1b, Eif3i, Prelid3b, CGCT, Tox4, Akr1a1, Fkbp1a, Ddx5, Arl6ip1, Utp20, Cyp2b3, Dock6, Pbdc1, Lamp2, Prim2, Scd, Prkcb, Slco2a1, Hsd17b10, Tma16, Eef1akmt2,
Awat1, Bclaf1, Tgm2, Dtd1, Thrsp, Sgo1, Polr1e, Dpcd, Aldoa, Ctps1, Slc22a8, Uqcc4, Pi4k2b, Epb41, Psat1, Fbxl20, Pclaf, Nit2, Cgref1, Bcl9, Aff1, Adamtsl4, Pcmtd1, Ash2l, Ankrd28,
Sestd1, Lin54, Nol9, Slc45a3, Rhbdd1, Ptprm, Ddx54, Arih1, Lypd1, Hamp, Ltbr, Rpl18a, Psma6, Atp6v1d, Trim37, Nfix, Dicer1, Psmd7, Znrd2, Ptpn11, Ciao1, Pmvk, Mrpl38, Pvr, Qtrt1,
Mal2, Gpld1, Cdca2, Psma5, Rnf149, Phf5a, Srpk1, Slc20a1, Gas2l1, Slc6a4, Dlgap5, Ttk, Tefm, Ufd1, Ccna2, Cpt1a, Ntpcr, Slc28a2, P2ry2, C1S1, Irs3, Ube2b, Pus3, Znrf2, Zfp664,
Mars1, Faf1, Mcl1, Hyi, Atp6v1f, Abat, Rplp0, Trim2, Dnajc2, Naa16, Ap1s3, Riok2, Ehbp1, Klrg1, Ftsj3, Gemin4, Ttc36, Ppcs, Jmjd6, Pgrmc2, Mtmr2, Mreg, Cenpn, Gnl3, Lsm8,
Slc15a1, Mpc1, LOC102549726, Gimap4, Anpep, Slc35e3, Marcks, Ankrd37, Atp2b2, Mrpl12, Srfbp1, Gsr, Mplkip, Ipo7, LOC100909675, Plk4, Foxk2, Xrcc2, Agl, Slc25a3, Zfp958l1, Nrg1, Cdc20, Palm2akap2, Rbbp7,
Hao1, Spryd4, L3hypdh, Serpina3n, Kcmf1, Heatr1, Lgmn, Abcf2, Hspb8, Eef2k, Cnn3, Tbc1d31, Ndc1, Fam117b, Kansl2, Snrpa1, Gpalpp1, Rnls, Cltb, Bbox1, LOC102552369, Abca3, Pmm1, Gtse1, TRIM34B,
Coq10a, Ntmt1, Nop14, Lgals1, Spink1, Col14a1, Tp53inp2, Tpd52, Ccnd2, Uchl3, Zfp385a, Psmb3, Pla2g12a, Anxa7, Ptpn2, Eif6, Ect2, Ubqln4, Cenpm, Scaf11, Lcmt1, Zfyve21, Wdr3, Il1r1, Eef1e1,
Kifc1, Disp1, Pisd, Cenpq, Ppp2r2a, Klhl22, Rnf168, Nop53, Agxt, Stk16, Pdcd6ip, Mms22l, Mfsd6, Tmem184b, Ugp2, Nsdhl, Rcc2, Lhpp, Chuk, Ptrh2, Atrn, Sectm1b, Cyp4f6, Utp4, Prss23,
Atad3a, Serpinh1, Lgals8, Psmd6, Ntng1, Flad1, Coro1c, Nol3, Lztfl1, Alad, Atg7, Lrrc8c, Cgn, Sclt1, Rnf213, Lect2, Onecut1, Usp15, Inhba, Pter, Psmc5, Bola2, Nr1d1, Pfdn4, Thnsl1,
H2az1, Prpf4, Nfib, Sub1, Tbrg4, Tspo, Col5a2, Wtap, Aqp1, Nup35, Uri1, Zfp703, Etf1, Aldh9a1, Kif20b, Bpnt1, Stac3, Oaf, Nap1l1, Cant1, Psma2, Pcbp1, Nt5c3b, Kyat3, Depdc1,
Esrrg, Ipo13, Rbms3, Slc31a1, Pbx1, Kif20a, Sars1, Abcb6, Gckr, Hat1, Xpnpep2, Afm, Rnase4, Tm2d3, Siae, Got1, Mbd2, Fam135a, Apmap, Rbm33, Gmnn, Cyfip2, Ccdc34, Psip1, Nolc1,
Aimp1, Ifrd1, Psmd12, Gstp3, Gpat4, Fan1, Vma12, Snrpd3, Ddx3x, Fnta, Pafah1b3, Cystm1, Lancl1, Fen1, Nudt21, Erp29, Nol12, Itgb5, Rfxap, Lamtor3, Fbln5, Slc10a1, Map4k4, Arl6, Tcea3,
Ddx21, Entpd5, Psmd3, Abhd1, Ccdc6, Lsm10, Gtf3a, Nupr1, Atr, Fam216a, Rrm1, Cfap20, Gas2, Noc2l, Sec61b, Rpp21, Senp3, Prune2, Gpatch4, Cth, Tfpt, Ndufa6, Eprs1, Atp5if1, R3hdm2,
Pon2, Eif2b1, Akt1, Arcn1, Helz2, Timm17a, Atp1b3, Cyp2c22, Hao2, Selenos, Them4, Smarcc1, Krt18, Wdr91, Prkaa1, Hacd2, Cc2d1b, Rfc5, Agtpbp1, Ankh, Gpatch11, SCPRO2, Nadk2, Cep72, Gstm3,
Psmd5, Dhtkd1, Thnsl2, Lsr, Actr8, Abi3bp, Ruvbl2, Daam1, Mrpl47, Znhit2, Ttc27, Fxyd1, Fam204a, Bop1, Nnt, Bysl, Zfp598, Afg3l2, LOC100909928, Tfap4, Plrg1, Zfand2a, Ppat, Api5, Gins4,
Slc1a4, Zeb2, Plaat3, Gas5, Hpn, Emc6, Fam98a, Cyp3a2, Psmd14, Fmo1, Lyrm2, Nol11, Pcna, Gpt2, Oxnad1, Brix1, Cnih4, Maob, Med6, Dnajc9, Txlng, Polr3b, Paox, Nsmce3, Adamts9,
Mrpl24, Cald1, Flywch1, Tfb2m, Trmt10b, Ybx3, Nmt1, DYNLT1A, Mmd2, Clcn5, Myc, Pals2, Ago2, Psmc1, Asl, Adgrl2, H1f10, Col3a1, Alas1, Esf1, Nsun2, Tlcd1, Usp9x, Smn1, Ptprs,
Vcp, Ap2m1, Zc3h15, Dap, Sik1, Gpr108, Nqo1, Cdip1, Trmt61a, Cbx5, Cdk4, Synpo, Ebag9, Twf1, Smarcad1, Eif3g, Tmem69, Taldo1, Plbd1, Lgalsl, Nup107, Ppil1, Rpl14, Higd1a, Ppp2r5a,
Smtn, Ctsl, Nxpe2, Lgsn, Timm13, Actl6a, Hmgcr, Rrp15, Cemip, C8h11orf71, Pomgnt1, Hsd17b6, Rbfa, Cryz, Tnk2, Myorg, Ghrl, Arfip1, Tacc3, Rnmt, Cdk14, Utp15, Dpys, Shank2, Hcfc2,
Mid1ip1, Fggy, Rpl6, Akr1b15, Avpr1a, Hsd17b12, Dab1, Paqr9, Irak1, Eif4ebp1, Rig1, Nomo1, Kif11, Cisd2, Gtpbp4, Isoc2b, Cyb5r3, LOC102554026, Alpl, Tatdn2, Keap1, Clec4a1, Rrp1, Csnk1e, Meis1,
Nop16, Trmt2a, Tmed5, Cyp4a8, Eif2s1, Srd5a1, Arhgap6, Exosc4, Ppdpf, Smarca2, Mpst, Nop56, Rab30, Ttc1, Gpr107, Glrx2, Gss, Krt87, Fam110a, Homer1, Gstm4, Trpc2, Gabarapl1, Nop58, Sulf2,
Hdip1, Tsr3, Greb1l, Otud6b, Zpr1, Shcbp1, Pttg1, Utp25, Enpp1, Cenpt, Cyp2c13, Rab3ip, Mcm3, Arl6ip4, Csgalnact1, Arhgap11a, GM20498, Ddx46, Trmt1, Wipi2, Fdft1, Lap3, Ccdc80, Cdca8, Vcf1,
Zfp639, Arrdc3, Ubqln2, Nploc4, Polr3g, Gpr137b, Ncaph2, Tsnax, Nipsnap1, LOC134484068, Col1a2, Ipo4, Yipf3, Timm10b, Ccng2, Pelo, Dhrs3, Rae1, Rnf115, Cd99l2, Psmc3, Smad1, Cnot9, Dcaf8, Hint3,
Cyp2u1, Wdr74, Rusf1, Vkorc1, Gclc, Stil, Ccdc86, Aprt, GM50478, Abcc9, LOC100909491, Ca5a, Adtrp, Lims2, Veph1, Elapor1, Foxn3, Usp10, Rpl7l1, Fstl1, Ivd, Sf3a3, Cpsf2, Ezh2, Aldh4a1,
Sez6, Hnrnpa1, Ptprj, Nars1, Clint1, Mcm10, Il1rn, Naca, Vdac3, Nsfl1c, Cdc37l1, Kiaa0040, Wasl, Stub1, Hdhd3, Cyp4f1, Hccs, Rac1, Eef1b2, Mettl13, Tmem120a, LOC102550824, Naa15, Trim27, Syngr2,
Timm8a1, Bphl, Plcb1, Ndrg2, Atp11c, Cyp2t1, Nudt4, Epcam, Sult1c3, Yipf1, Idnk, Cfap298, Heatr6, Mrpl49, Mro, Ipo5, C2cd2l, Mapre1, Dctn5, Csnk2a2, CBM2, Gnai3, Aurka, Tmem185b, Aldh7a1,
Pdhx, Parpbp, Isoc1, Adrm1, Ddx52, Abcb1a, Mrto4, Fbxo22, Fdxr, Khk, Rad23b, Aen, Ei24, Enc1, Dph3, Cdc50b, Mettl2a, Srp68, Enpp3, Rars1, Ndufaf4, Slc48a1, Dab2, Creb3, Cct4,
Ttc4, Glod4, Alyref, Sfxn1, Abhd4, Creld1, Tmem47, Trmt6, Rbm17, Dipk2a, Aldh1b1, Bkgd, Trim28, Luc7l3, Pygl, Sardh, Ptpn21, Ubxn1, Acsl1, Nol8, Ttc38, Uroc1, Lsg1, Imp3, Fancd2,
Gcgr, Lasp1, Mtap, Atp6v1g1, Rnf217, Lsm3, Dimt1, Dynll2, Coa5, Reln, Nup43, Stab1, Hlcs, Gemin6, Spsb1, Rnpep, Wwc3, Slc66a2, Lgr4, Sox4, Lrrc47, Crcp, Gstcd, Gask1b, Asb1,
Psmb1, Rdx, Otc, Vdac2, Phtf1, Mrps2, Wasf1, Cavin3, Ldhd, Slc13a4, Ccnb1, Myo1d, Phf6, Tubb2a, Tut1, Grwd1, Cdk7, Psmd11, Mt2, Kng2, Dapk1, E2f5, Akirin1, Emp1, Fads1,
Zfp593, Lpl, Mlxipl, Gpnmb, Psma4, Alg13, Mcm7, Nrp1, Hmgcs1, Ciapin1, Pmf1, Rnh1, Slc3a2, Fkbp11, Cdt1, Apol7a, Rfc3, Extl1, Atf1, Slco2b1, Mmgt1, Gpx2, Bnip3, Icmt, Irf6,
Ifrd2, Nudt9, Psma1, Parva, Acyp1, Dgcr8, Map7d1, Dek, Nfkbid, Slc39a8, Rbm8a, Spc25, Poglut1, Tgfbi, Ptprf, Lipc, Nrep, Fastkd5, Foxm1, Ablim1, Heatr3, Cct5, Igfbp3, Rab21, Agxt2,
Ppp1r2, Prmt7, Top2a, Adss1, Hpf1, Slc19a1, Mpv17l2, Rpf2, Cyp3a18, Nup155, Cacna1f, Wdr43, Sdcbp, Slc25a28, Mogs, Snrpb, Irak1bp1, Htra1, Anxa3, Mdc1, Slc25a33, Bub1b, Edc3, Dact2, Tmem259,
Cgnl1, Xpot, Retreg1, Antkmt, Tube1, Myl9, Cep104, Espl1, Cdkn2d, Polr1d, Anp32b, Ythdf2, Pcsk6, Esrra, Nt5e, Ubxn8, Cyyr1, Ankrd49, Appl1, Ptprd, Lox, Psme3ip1, Exosc1, Bmal1, Rnf144b,
Usp14, Ttpa, Polr2d, Serpind1, U2af1, Golm1, C1h19orf48, Snrpb2, Mdm2, Jpt1, Gaa, Ube2c, Hacd3, Osbp, Hmox1, Mafk, Htatip2, Zyx, Abcb11, Hnrnpf, Atrnl1, Rnf125, Hey1, Ptprb, Zfhx3,
Pdcd4, Fndc4, Ifnar1, Cd164, Acot3, Fbxl5, Creg1, Smim24, Rprm, G6pc2, Slc7a1, Arhgdia, Ube2q2, Clock, Adora2b, Rbpms2, Rmdn2, Fmc1, Eif2b3, Kif21a, Rnf151, Senp2, Pgp, Ctsh, Cxxc5,
Ufl1, Drgx, Pop7, Nbn, Hars1, Hdgf, Tmem53, Map2k6, Mmut, Ppp2r1a, Rarres1, Anp32a, Nat10, Fam149a, Larp1, Ppp2r1b, Ghitm, Aspm, Grk6, Naa20, Psmb4, Fam89b, Polr1g, Uba7, Pa2g4,
Gcsh, Utp3, Irak3, Mtmr7, Scarb2, Poc1a, Eif3d, Hprt1, Mphosph10, Ppm1g, Hs2st1, Kif23, Ptgr1, Slc7a11, Tmem38b, Ca2, Sesn1, Wdr12, Serpina6, Serpine2, Gtf2b, Onecut2, Aspdh, Rnf126, Slco1b2,
Pnkd, Nusap1, Pdcd2l, Chd9, C10h5orf15, Hgh1, Kyat1, Gusb, Akt1s1, Kif3a, Smim1, Hnrnpd, Polr2e, Col5a1, Cd1d1, Cdk8, Mphosph6, IGF1SL2, Xkr5, Atp1b1, Pnpla3, Asns, Comtd1, Timm9, Sod3,
Rcbtb2, Gys2, Acot2, Nampt, Trim5, Pxmp2, Adamts7, Socs2, Cks2, Cnksr3, Iqgap3, Cd82, Dscc1, Tmem161b, Rrp12, Akap1, Pabpn1, Srebf2, Prim1, Cidea, Igfbp1, Acacb, Agfg1, C15h14orf119, Mrps34,
Pigx, Wdr46, Txnrd1, Cdkn2c, Nfyb, Ldlr, Cyp39a1, Setd4, Qsox2, Gin1, Acp6, Cdkn3, Prune1, Btbd2, Bcar3, Mad2l1, Ptrhd1, Slc2a5, Farsa, Eif3a, Tax1bp1, Gde1, Amn1, Ltv1, Cenpi,
Snap29, Angel2, Zcrb1, Tom1l2, Eif3b, Sft2d2, Phkb, Setd7, Slc38a2, Angptl6, Eif2a, E2f1, Bbs5, Dus3l, Ddx49, Fbxw9, Slc19a2, Pno1, Polr1b, Rpa2, Abcc3, Gstz1, Negr1, Nutf2, Rpl23a, Fabp12,
Idh2, Ube2j1, Sugt1, Itgb1, Plcxd2, Ephx1, Pcp4, Josd1, Spon2, Hgd, Bzw2, Cxcl13, Tdrd3, Hibch, Kat2a, Rps6kb1, Fastkd2, Acss2, Zbtb20, Erln, Pafah1b2, Ptges3, EIF3J1, Lrp5, Cenpw,
Svil, Birc5, Ociad2, Dnaaf5, Ube2g2, Atp6v1c1, Dpyd, Parl, Maf1, Enpp2, Ube2v2, Vamp4, Map3k12, Pik3c2g, C10h17orf58, Hrk, Ift38, Eci1, Phc1, C8a, Ppp1r8, Cptp, Ube2j2, Pus1, Ywhah,
Ptms, Gdf11, Pold2, Tmem37, Pprc1, Pdgfrb, Tsr1, Plxna2, Rnf10, Lrrfip1, Gsta3, Mrps30, Mrps18b, Srsf4, Ift54, Afg2a, Ino80c, Mak16, Acly, Aimp2, Psmd2, Tmem41a, Gpm6a, Amz2, Fbxo21,
Tex10, Tomm20, Acot4, Carm1, Hexa, Ang, Zwilch, Cyp2d3, Asap2, Dhx16, Prmt5, Igf2bp3, Qdpr, Cyp2d4, Msra, Dnajc19, TPRGL, Acsl5, Vps26b, Xpo4, Pfdn2, Snapc5, Atg2a, LOC102557498, Slc6a6,
Popdc2, Prps1, Tbl3, Nceh1, Knstrn, Lin37, Fabp1, Cdv3, Coq8b, Polr2c, Cnot11, Ddah1, Nob1, Slc22a30, Hsph1, Spag5, Cxcl14, Rcbtb1, Apex1, Fam76a, Znhit6, Alg12, Qars1, Mki67, Cct7,
Nucb2, Cdk20, Sod2, Fasn, Akr7a3, Mat2a, Taf1d, Tnfrsf9, Polr3c, Slc6a13, Rcan1, Isca1, Inhbc, Agmo, Eif3c, Abcf3, Hagh, Ubac1, Pole, Coq8a, Ddx39b, Kynu, Pbk, Pfkfb1, Ap1m1,
Abcc6, Hace1, Dhx30, Trip6, Rpl18, Akr1c3, Man2c1, Tnfrsf12a, Mrpl50, Adprm, Gucy1b2, Lrat, Cstf3, Sqstm1, E2f6, Katna1, Fmo5, LOC102547700, Cgrrf1, Meis2, Dpysl2, Gjb1, Ppm1l, Nop2, Yrdc,
Ptrh1, Trak2, LOC100910558, Paxip1, Tent5a, Akr1c3l1, Naa40, Prc1, Rhobtb1, Cyp2a2, Hacl1, Sgf29, Prkaca, Zfp655, Cd63, Eif1ax, Gbp7, Ggcx, Khnyn, Cipc, Trmt10c, Mcm6, Nsa2, Impact, Yars2,
Ptprk, Slco1a1, Riox1, Tln2, Tubgcp2, Golga5, LOC501038, Rad17, Cpsf6, Cct3, Foxo3, Slc6a12, Lrp2, Iars1, Ptpn12, Sin3b, Baz1a, Maff, Sdc2, Prpf4b, Stk24, Slc61a1, Nacc2, Mri1, Aebp2,
Cmtm6, Hsd17b7, Kat14, Jpt2, Cldnd1, F8, Pnkp, Col6a3, Lmnb1, Maco1, Ppp2r2d, Spc24, Riok3, Dixdc1, Nectin1, Tstd1, Galnt11, Cdc23, Gpn2, Eif1a, Ppa2, Prlr, Rpp40, Zfand5, Zfp688,
Gldc, C2cd2, Dhrs13, RGD1306474, Cul1, Smim26, Rb1, Zdhhc7, Iqgap2, Abcc8, Mcee, Plk1, Plekhb1, Eif1ad, Fbxo5, Chic1, Mdp1, Clpx, Arhgef19, Prodh1, Glrx3, Lss, Arih2, Aco2, Serpinf2,
Rnps1, Preb, Reep6, Fam89a, Prkar1a, Pafah1b1, Plaa, Clip2, Lgals2, Adhfe1, Thap4, Tmem144, Rps5, Mettl22, PGAME1, Tbce, Trub1, Mrpl17, Diaph3, Psmd4, Fads2, Cct2, Lpgat1, Nuf2, Rpp38,
Dlgap1, Rrp8, Nup85, Caprin1, Tgm1, Ube2t, Psma7, Ppan, Timm29, Eif5a, Cyp2j4, Hnrnpll, Nr1d2, Rdh5, Mef2d, Edem1, Npas2, Atosa, Tbc1d15, Pinx1, Incenp, Fam13a, Cdh2, Pcmt1, Arl8a,
Tmem135, Aldh5a1, Pira2, Gars1, Jagn1, Ncapd2, H6pd, LOC102546992, Plek2, Stard4, Arhgap26, Glyctk, Mgst2, Aurkb, Wdr45, Rnf138, Pon3, Rcn3, Ubxn2a, Ca14, Prxl2a, Nek6, Zswim7, Polr1f, Trabd,
Fam220a, Tbpl1, Nfx1, Igip, Lysmd2, Echdc3, Ube2k, Ddhd1, C8h11orf52, Acbd6, Kctd20, Cttn, Dnaja2, Cenpv, Pofut2, Mcpt1, Acadsb, Eif2s2, Slc43a1, Islr, Mylk, Ccno, Bcl10, Aldh1a1, Luc7l1,
Fzd4, Gart, Bet1l, Nifk, Echdc1, Foxa1, Aatf, Serbp1, Lurap1l, Exosc7, Slc6a9, Nufip1, Chek1, Cks1b, Sh3glb1, Baat, Rnf141, Rsrp1, Gamt, Taf6l, Tcerg1, Gnl2, Tardbp, Tnrc6b, Hyal3,
Rexo2, Hes6, Lmna, Rangrf, Gbe1, Tmem14c, Smad4, Slc25a23, Csrp1, Akap8, Mcm4, Ablim3, Usp39, Arhgef28, Gnmt, Pcgf5, Ube2m, Dtx3l, St3gal6, Nopchap1, Iyd, Scrn1, Angptl3, Phldb2, Dock11,
Cars2, Loxl1, Camsap2, Zwint, Ppard, Get1, S1pr1, Acss3, Prmt3, Sult1c2a, Mios, Pak1ip1, Bdh1, Med30, Las1l, Ncdn, Eif4b, Nle1, Psmc4, Ruvbl1, Gck, Gstt2, Pus7l, Gucy2c, Bag3,
Hebp1, Mbl1, Polr1c, Tmx4, Upb1, Abce1, Loxl2, Acp1, Ca3, Ceacam1, Cenpl, Hnrnpu, Dhx9, Saxo6, Cct6a, Hnrnpdl, Cxcl12, Dbi, Haus6, Sdad1, C1qbp, LOC684841, Ppfibp2, Btg3, Lrrc42,
Arsa, Bzw1, Rgp1, Ganc, Tmcc3, Cebpz, Slc22a23, Tpcn1, Sigirr, Sbno1, Mybbp1a, Ift57, Ppp1r27, Rps2-ps10, Hibadh, MCHM2, Zfp800, Ethe1, Mgst3, Slco1a4, Dohh, Pagr1, LOC100911033, Ttpal, Ppil3,
Hmmr, Slco1a6, Trim3, Naa10, Trmt112, Nup153, Pes1, Gmfb, Erh, Zmynd19, Mafg, Sik2, Lpar6, Bin3, Med31, Ak6, Dcun1d2, Gtpbp10, Ctsd, Chaf1a, Ecpas, Mgme1, Dnajc7, Mix23, Dnajb6,
Dnlz, Lhfpl1, Phf20, Nsun5, Polr3d, Pard3, Eci3, Slc25a17, C1h19orf12, Chmp1b, Dnajb1, Nefl, Fbn1, Itga1, Cenpf, Insig2, Pcca, Pold3, Slc34a2, Ccnh, Dab2ip, Impdh2, Vcf2, Afg2b, Cryl1,
Xtbd1, Crot, Orc2, Etl4, Pabpc1, Ebna1bp2, Cdk1, Fgfr2, Dnaaf9, Pabpc4, Gclm, Il13ra2, Polr2m, Bud23, Lypla1, Fcf1, Asgr2, Ndufv3, Kif18b, Melk, Nmd3, Tmem62, Afap1l2, LOC102550606, Smpdl3b,
LOC102550246, Thoc3, Phgdh, Hspa14, Steap3, Siglecf, Cyp2j3, Haus7, Tsen2, Rab5if, Pls1, Lsm2, Repin1, Exosc2, Rabep2, Dstl1, Acaca, Tppp, Aktip, Inmt, Med17, Tmem115, Hykk, Ddx39a, Trit1,
Cd47, Tnfsf13, Abca8a, Exosc8, Sorl1, Cldn10, Rbm5, Txnl1, Chek2, LOC102546572, DSG1A, Rrp7a, Carhsp1, Fbxo30

Gene set: 24hr nitrofurazone
